Organism: Rattus norvegicus
Source: Enrichr library DrugMatrix
Set type: genes differentially expressed in rat or human cells and tissues after a compound
Resource: https://ntp.niehs.nih.gov/drugmatrix/

Up-regulated or higher (273):
Trap1, Rpl23, Flna, Klc4, Fam98a, Uqcc2, Itpa, Bola1, Bri3, Lamtor1, Dohh, Creb1, Pemt, CES5, Cox14, Kat2b, Emc2, Nipsnap1, Micos10, Cmc1, Mag, Ufsp2, Rps6, Prodh2, Pklr,
Rheb, Alas2, Bsg, Tmem14c, Asgr2, Pgam1, Tsku, Vps51, Pigu, Immt, Grpel1, Ehhadh, Hacl1, Cisd1, Sec31a, Degs1, Acly, Ldha, Zfp354a, Pip5k1c, Atp5mc1, Akr1a1, Samm50, Nedd8, Slc22a1,
Pbld1, Tpt1, Stat2, Hspe1, Pfkfb1, Tln2, Tnfsf12, Pah, Isca2, Ndufa5, Psma4, Acsl4, Fads2, Lrpap1, Lhpp, Gnmt, Cox7b, Rps11, Popdc2, Ndufb11, G6pc1, Phpt1, Cyb5a, Cdo1, Mrpl17,
Smad5, Apoa2, Rps20, Micu2, Rnls, Capn15, Lsm5, Acadl, Mrps7, Ddx1, Ndufb7, Coq7, Spp2, Vamp4, C9, Serpina10, Ube2b, Prpsap2, Msrb1, Trnt1, Taldo1, Acadm, Fahd2a, Erp29, Ube2g2,
Dpys, Tmed7, Srd5a1, Gsta3, Uox, Ghdc, Ubl4a, Sephs2, Trappc6a, Mdh2, Ndufa3, Araf, Srrm2, Hmga2, Scp2, UGT1A6, Timm13, Cops9, Orm1, Katnbl1, Urah, Rack1, Mgmt, Mat1a, Cyp1a2,
Mdh1, Mtarc1, Abcb11, Luc7l2, Ca5a, Sult2a1, Ccng1, ARD1, Kgd4, Fkbp11, Kmt2b, Polr2i, Haao, Tbca, Glyatl2, Ncln, Rpl39, Abcb6, Anp32a, Ddc, Rps10, Nptxr, Avpr1a, Khk, Mif,
HSD3B, Arl1, Ptgis, Mrps16, Mtarc2, Alad, Pkdcc, Sod1, Tmub1, Nme1, Ndufaf8, Sub1, Rraga, Ephx2, Ppa1, Slc22a7, Mrpl42, Ndufs7, Cyp1a1, Rbis, Cyp2c6, Pdk1, Hbs1l, Tst, Banf1,
Bckdhb, Rps3a, Eif2s1, Slc39a4, Sar1b, Tmem256, Ctsl, Mpnd, Prph, Mat2b, Hadhb, Dnajc3, Npc2, Rpl21, Pabir1, Nupr1, Gda, Anapc2, C1h11orf58, Shmt2, Acaa2, Ddx27, Atp5po, Vkorc1, Psmd3,
Hspa8, Pck1, Psmb10, Cib1, Rdh11, Polg2, Fmo1, Ahcy, Tacr1, Ppp1r3c, Depp1, Chst10, Hrg, Rps15, Sult1e1, Cyp2e1, C1qbp, RGD1561181, Cxhxorf38, Psmg1, Psmb3, Fabp1, Ndufb8, Mrps5, Urod,
Naxe, Vps29, Dnajc15, Slc37a4, Psme1, Sdhb, Asic3, Dmac1, Apoa1, Polr2c, Ak4, Mrps35, Tmem126a, Pmvk, Tat, LOC679725, Ndufa10l1, Ibsp, Tmed9, Fasn, RGD1564906, Lage3, Spon2, Baat, Nedd4,
Mfsd2a, Gsta2, Pxmp4, Nr1i2, Slc2a5, Sdc2, C18h18orf32, Mtch2, Ncl-ps1, Glod5, Cyp7a1, Baz1b, Sparc, Odc1, Lrp1, Rab38, Mgst1, Apoc1, Mrps24, Mrps25, Cops4, Cyp17a1, Hprt1

Down-regulated or lower (327):
Raly, Rcbtb2, Slc2a2, Cyp4f6, Sc5d, Rpl6, Gabarap, Rps7-ps20, Hacd2, Rpl35a, Acox1, Cpt1a, Canx, Dcxr, Aldh3a2, Retsat, Ctsc, Cycs, Ugt2b15, Cebpa, Adhfe1, Fzd5, Nsdhl, Nfib, Dhrs3,
Acsl1, Rbm8a, Magt1, Esd, C3, Gk, Plpp3, Serping1, Cpq, Cbs, Stradb, Rarres2, Ak3, Adi1, Azgp1, Snx3, Cp, Stard10, Hsd3b7, Cyp51, Rps5, Gckr, Cdc42, Slc10a1, Fah,
Enpp3, C1s, Sypl1, LOC100910973, C13h1orf115, Ndel1, Actr10, Gstm1, Cavin3, Prdx4, LOC120102456, Comt, Hibadh, Tmbim6, Myh9, Nit2, Cfi, Lgals8, Sdf4, Ndufs6, Id2, Kank1, Stip1, Tram1, Csad,
Insig2, Cyp2c22, Hao2, Enpp1, Tmem183a, Dstn, Slc27a2, Fyttd1, Irf2bpl, Serpina3n, Eci3, Oaf, Rnf10, Abcc6, Ei24, Creg1, Idi1, Slc6a13, Man1a1, Acta2, Lcat, Ssr3, Vegfa, Grhpr, Ugp2,
Hspb8, Klkb1, Selenop, Gjb1, Tm9sf2, Rpl29, Apoa5, Clta, Gamt, Zfp638, Adora1, Acat1, Serpind1, SULT1C1, Pon1, Nrep, Ran, C4bpa, Rps19, Cyp3a23-3a1, Cdh1, Vtn, Sorbs1, Cxxc5, LOC120101643,
Ptpn11, Hmgcs1, Il1rap, Pts, Hsd17b10, C4bpb, G0s2, Hnrnpm, Cdv3l1, Qki, Havcr1, RT1-Da, Chpt1, Sdcbp, Copb2, Mal2, Tspan12, Mxd4, Tmem150a, Akr1d1, Rfk, Icam1, Hsd17b6, Gclm, C17h6orf62-ps1,
Acox2, Rida, Nme3, Fmo3, Gdi2, Trim28, Akr1c14, Rpl18, Pecr, Alb, Bcap31, Hal, Atp5f1a, Smpd1, Plg, Etfb, Crot, Hspa5, Aldh6a1, Ftcd, Hp, Ang, Ndfip1, Rcl1, Pgap6,
Lipc, Ces1c, As3mt, Selenow, Slc16a1, Erlin1, Gucy1b2, Dhtkd1, Atp5mc2, C1h19orf12, Cyp8b1, Nt5e, Hsbp1, Vmp1, Serpina3c, Fabp7, Nfe2l2, Asgr1, Pdia4, Hsd17b2, St3gal6, Cyp2c11, Npm1, Slc3a2, Reln,
Agt, Maob, Fads1, Hand1, Rps8, Ugdh, Tgoln2, Upb1, Gch1, Serpina3m, Atp5f1c, Nipsnap3a, Swi5, Ubl3, Kmo, Cth, Glul, Rpl10, Fbp1, Cldn3, Paics, Ninj1, Tmem205, Psenen, Otc,
Pcbp1, Akr1c3, Pon2, Kynu, Masp2, Ldhal1, Fbxw5, Msmo1, Ddx6, Tmem176a, Suclg1, Mst1, Rnase4, Rpl32, Ubqln1, P4hb, Aadat, Plau, Slc25a10, Stac3, Tuba1b, Gnpnat1, Ccl6, Fth1, Gclc,
Ebp, Mpc1, Nudt4, Wbp1l, Pigr, Sigmar1, Dio1, Ybx1, Hadh, Herpud1, Pdia3, Vdac3, Secisbp2l, Tmed2, Kdelr2, Tm4sf4, Osgin1, Rrp7a, Mrpl27, Napa, Amacr, Hmgb1, Nop10, Cpb2, Cept1,
Rpsa, Dusp2, Ca3, Angel2, Slc25a20, Eef1g, Pgrmc2, Rnf130, C2, Cltc, Zc3h15-ps3, Nlgn2, Rdh16, Slco1a1, Os9, Ctsh, Hectd1, Lamp2, Prdx1, Fgb, Abhd14b, Selenof, Sfr1, Gc, Tsc22d1,
Ppp4r3a, C10h5orf15, Pgrmc1, Rab5if, Itih4, Pttg1ip, Hnrnpf, Ltap1, Scarb1, Slc25a30, Ebpl, Smpdl3a, Ankrd13c, Abcc2, Slc38a3, Zfp36l1, Bzw1, Park7, Apcs, Dmgdh, Enpp2, Ppp2r1b, Adipor2, Adtrp, Akr7a3,
Akap4, Ephx1

Set: Sulindac-23 mg/kg in Corn Oil-Rat-Liver-0.25d
